Set: LY2090314_SW 1271
Species: Homo sapiens
Database: Harmonizome dataset Tahoe Therapeutics Tahoe 100M Perturbation Atlas
Description: LY2090314 perturbation in SW 1271 cell line (Tahoe Therapeutics)
Set type: drug perturbation
Association: gene-drug perturbation associations by differential expression of gene following drug perturbation
Measurement: gene expression by RNA-seq

Increased expression (100):
GAPDH, IGFBP3, SVIL, PLOD2, ZSWIM6, INTS6, LDHA, HIVEP2, ANXA2, HSP90B1, VIM, TPT1, EGR1, SH3KBP1, AKAP12, FTL, SEMA3C, CLIP1, EGFR, TMSB10, ANGPTL4, PALM2AKAP2, SAMD4A, SERPINE2, ASPH,
BICD1, FTH1, ITGA2, FNDC3B, IGF2, NEDD4, CD44, PMEPA1, FMNL2, NR3C1, MBNL2, HLA-B, RIGI, PKM, B2M, HERC4, GPC5, LRBA, SPTAN1, SKIL, HDAC9, ANKRD11, ZFP36L1, PDE8A, ATP1B3,
PHLDB2, FAM193A, TRIM56, NTN4, IER3, ITPRID2, RNF213, COL5A1, CYP1B1, NCEH1, AREG, NFE2L2, RAB31, TIPARP, HLA-A, IRAK2, TM4SF1, JMJD1C, PDIA3, PCNX4, ATRX, STAT3, PODXL, IL1RAP, OSMR,
ASAP1, APLP2, PDGFA, LPP, DGKD, SATB2, TXNIP, ITGAV, BMPR2, PNRC1, CAB39, CD55, TRIP11, LOC102724023, IFITM3, MICAL2, UMAD1, IQCJ-SCHIP1, PHLDA1, ISG15, ERC2, EIF1, SQSTM1, ATXN7L1, ZMYND8

Decreased expression (100):
- TOP2A (DNA topoisomerase II alpha)
- TPX2 (TPX2 microtubule nucleation factor)
- TAF1D (TATA-box binding protein associated factor, RNA polymerase I subunit D)
- CENPF (centromere protein F)
- GOLGA4 (golgin A4)
- RBM39 (RNA binding motif protein 39)
- NAV2 (neuron navigator 2)
- SMYD3 (SET and MYND domain containing 3)
- ANKRD28 (ankyrin repeat domain 28)
- MATR3 (matrin 3)
- SPAG9 (sperm associated antigen 9)
- WAC (WW domain containing adaptor with coiled-coil)
- PPP6R3 (protein phosphatase 6 regulatory subunit 3)
- SNX14 (sorting nexin 14)
- ANLN (anillin, actin binding protein)
- ZNF292 (zinc finger protein 292)
- NUCKS1 (nuclear casein kinase and cyclin dependent kinase substrate 1)
- CKAP2 (cytoskeleton associated protein 2)
- HNRNPA2B1 (heterogeneous nuclear ribonucleoprotein A2/B1)
- NAP1L1 (nucleosome assembly protein 1 like 1)
- DIAPH3 (diaphanous related formin 3)
- SETD5 (SET domain containing 5)
- NUP58 (nucleoporin 58)
- CBFA2T2 (CBFA2/RUNX1 partner transcriptional co-repressor 2)
- MIS18BP1 (MIS18 binding protein 1)
- SPTBN1 (spectrin beta, non-erythrocytic 1)
- CKAP5 (cytoskeleton associated protein 5)
- BIRC6 (baculoviral IAP repeat containing 6)
- OGA (O-GlcNAcase)
- SMC4 (structural maintenance of chromosomes 4)
- YBX3 (Y-box binding protein 3)
- KIF4A (kinesin family member 4A)
- NKTR (natural killer cell triggering receptor)
- AP3B1 (adaptor related protein complex 3 subunit beta 1)
- EXOC4 (exocyst complex component 4)
- MRE11 (MRE11 double strand break repair nuclease)
- PDE4D (phosphodiesterase 4D)
- KIF5B (kinesin family member 5B)
- CANX (calnexin)
- RB1CC1 (RB1 inducible coiled-coil 1)
- PTMA (prothymosin alpha)
- YAP1 (Yes1 associated transcriptional regulator)
- PHF20 (PHD finger protein 20)
- NIPBL (NIPBL cohesin loading factor)
- ATM (ATM serine/threonine kinase)
- ANKRD12 (ankyrin repeat domain 12)
- CHD1 (chromodomain helicase DNA binding protein 1)
- TNPO1 (transportin 1)
- GAS2L3 (growth arrest specific 2 like 3)
- ECT2 (epithelial cell transforming 2)
- HMGB2 (high mobility group box 2)
- APOLD1 (apolipoprotein L domain containing 1)
- ASPM (assembly factor for spindle microtubules)
- TPR (translocated promoter region, nuclear basket protein)
- SEPTIN7 (septin 7)
- BUB1 (BUB1 mitotic checkpoint serine/threonine kinase)
- IARS1 (isoleucyl-tRNA synthetase 1)
- MKI67 (marker of proliferation Ki-67)
- LRPPRC (leucine rich pentatricopeptide repeat containing)
- CPNE1 (copine 1)
- TBC1D5 (TBC1 domain family member 5)
- LCORL (ligand dependent nuclear receptor corepressor like)
- COPB1 (coat protein complex I subunit beta 1)
- HELZ (helicase with zinc finger)
- PNISR (PNN interacting serine and arginine rich protein)
- TAS2R14 (taste 2 receptor member 14)
- AHCTF1 (AT-hook containing transcription factor 1)
- DEK (DEK proto-oncogene)
- RRBP1 (ribosome binding protein 1)
- AURKA (aurora kinase A)
- ZNF638 (zinc finger protein 638)
- RBM25 (RNA binding motif protein 25)
- AFF4 (ALF transcription elongation factor 4)
- SREK1 (splicing regulatory glutamic acid and lysine rich protein 1)
- HNRNPU (heterogeneous nuclear ribonucleoprotein U)
- PPFIA1 (PPFI scaffold protein A1)
- POLR2A (RNA polymerase II subunit A)
- SCLT1 (sodium channel and clathrin linker 1)
- CEP57 (centrosomal protein 57)
- HP1BP3 (heterochromatin protein 1 binding protein 3)
- CENPE (centromere protein E)
- QKI (QKI, KH domain containing RNA binding)
- KIF23 (kinesin family member 23)
- RSF1 (remodeling and spacing factor 1)
- ZBTB10 (zinc finger and BTB domain containing 10)
- HJURP (Holliday junction recognition protein)
- TFG (trafficking from ER to golgi regulator)
- FAM13B (family with sequence similarity 13 member B)
- ZEB1 (zinc finger E-box binding homeobox 1)
- CLTC (clathrin heavy chain)
- PITPNC1 (phosphatidylinositol transfer protein cytoplasmic 1)
- DLG1 (discs large MAGUK scaffold protein 1)
- ACER3 (alkaline ceramidase 3)
- TM9SF2 (transmembrane 9 superfamily member 2)
- PRR11 (proline rich 11)
- ETNK1 (ethanolamine kinase 1)
- CALM2 (calmodulin 2)
- AKAP10 (A-kinase anchoring protein 10)
- TNKS (tankyrase)
- TRPC4AP (transient receptor potential cation channel subfamily C member 4 associated protein)
